CPC006 WSUDLCL2 6H-vorinostat-11.1
Homo sapiens, Enrichr library LINCS L1000 Chem Pert

Set type: genes differentially expressed after treatment with a drug or compound
Resource: https://clue.io/

Up-regulated or higher (99):
ACAA2, ACKR4, ADAMTS7, AGL, ALDH7A1, ANKRA2, APBA1, APBB2, APOE, ARHGAP11A, ARL4C, ARSD, ATF2, ATP13A1, ATP2A3, ATP6V0E1, ATP6V1D, AURKA, AVP, BAP1, BEST2, BIRC2, BRCC3, C10orf95, C11orf71,
C1orf35, CA14, CACNA1D, CACNB2, CCDC59, CCNA1, CCNA2, CCND3, CD3E, CDK13, CDKN2A, COL18A1, COPS7B, COPS8, CPN2, CPNE6, CREG1, CSH1, CTBP1, CTSS, CYP4F11, CYP51A1, DAPK1, DICER1, DPT,
DR1, DRD1, DUSP22, ELOVL6, ENDOU, EPHA3, ERBB3, ESRRA, FCN1, FOSL1, FXYD5, GHR, GJB3, GOLGB1, GRTP1, GULP1, H2AX, HFE, IKBKB, IL13RA1, KCNF1, LSM14A, MAP2K2, MAP3K4, MEIS3P1,
MELK, MTERF3, MTF2, MTMR7, NBR1, NCR3, PCK2, PLEKHM1, PPIL2, PPP2R5D, PRCP, PTPRF, RAB11FIP2, RAB3GAP2, SLC17A7, TCP11L1, TEDC2, TFDP2, TJP1, TSPOAP1, UBOX5, WWC2, ZNF814, ZNF816

Down-regulated or lower (92):
- GABRP (gamma-aminobutyric acid type A receptor subunit pi)
- MAPKAPK2 (MAPK activated protein kinase 2)
- BLNK (B cell linker)
- NR4A3 (nuclear receptor subfamily 4 group A member 3)
- MTCL1 (microtubule crosslinking factor 1)
- RASGRP2 (RAS guanyl releasing protein 2)
- AP3D1 (adaptor related protein complex 3 subunit delta 1)
- PPP1R12B (protein phosphatase 1 regulatory subunit 12B)
- ATP2C1 (ATPase secretory pathway Ca2+ transporting 1)
- TDP2 (tyrosyl-DNA phosphodiesterase 2)
- CCNH (cyclin H)
- PCM1 (pericentriolar material 1)
- SMNDC1 (survival motor neuron domain containing 1)
- DSP (desmoplakin)
- RFX5 (regulatory factor X5)
- CDC14A (cell division cycle 14A)
- DNAH17 (dynein axonemal heavy chain 17)
- CEP290 (centrosomal protein 290)
- ELK4 (ETS transcription factor ELK4)
- NOC2L (NOC2 like nucleolar associated transcriptional repressor)
- DEGS1 (delta 4-desaturase, sphingolipid 1)
- HRC (histidine rich calcium binding protein)
- HAX1 (HCLS1 associated protein X-1)
- MYO10 (myosin X)
- CROCC (ciliary rootlet coiled-coil, rootletin)
- SLC4A5 (solute carrier family 4 member 5)
- CDH6 (cadherin 6)
- PAK6 (p21 (RAC1) activated kinase 6)
- ITPK1 (inositol-tetrakisphosphate 1-kinase)
- DNAJC4 (DnaJ heat shock protein family (Hsp40) member C4)
- C3 (complement C3)
- PHC1 (polyhomeotic homolog 1)
- CYP3A43 (cytochrome P450 family 3 subfamily A member 43)
- DOCK6 (dedicator of cytokinesis 6)
- OTUB1 (OTU deubiquitinase, ubiquitin aldehyde binding 1)
- EFCAB14 (EF-hand calcium binding domain 14)
- CTDP1 (CTD phosphatase 1)
- FMO2 (flavin containing dimethylaniline monoxygenase 2)
- GDI2 (GDP dissociation inhibitor 2)
- NQO2 (N-ribosyldihydronicotinamide:quinone dehydrogenase 2)
- CDC40 (cell division cycle 40)
- BCL2L1 (BCL2 like 1)
- SEC63 (SEC63 protein translocation regulator)
- NET1 (neuroepithelial cell transforming 1)
- INF2 (inverted formin 2)
- RB1 (RB transcriptional corepressor 1)
- CDKN1C (cyclin dependent kinase inhibitor 1C)
- AHNAK (AHNAK nucleoprotein)
- TBC1D1 (TBC1 domain family member 1)
- KIF22 (kinesin family member 22)
- EID1 (EP300 interacting inhibitor of differentiation 1)
- KLHDC10 (kelch domain containing 10)
- GAS2 (growth arrest specific 2)
- KCNJ5 (potassium inwardly rectifying channel subfamily J member 5)
- HBB (hemoglobin subunit beta)
- DMAC2L (distal membrane arm assembly component 2 like)
- SYT1 (synaptotagmin 1)
- SLF2 (SMC5/6 complex localization factor 2)
- MOG (myelin oligodendrocyte glycoprotein)
- EIF3M (eukaryotic translation initiation factor 3 subunit M)
- PPP1R13L (protein phosphatase 1 regulatory subunit 13 like)
- RFC2 (replication factor C subunit 2)
- TNFSF13 (TNF superfamily member 13)
- CR2 (complement C3d receptor 2)
- KCND3 (potassium voltage-gated channel subfamily D member 3)
- LOC100170939
- PIK3C3 (phosphatidylinositol 3-kinase catalytic subunit type 3)
- PIH1D1 (PIH1 domain containing 1)
- ACSL5 (acyl-CoA synthetase long chain family member 5)
- ZNF443 (zinc finger protein 443)
- HDAC6 (histone deacetylase 6)
- ASXL2 (ASXL transcriptional regulator 2)
- ERBIN (erbb2 interacting protein)
- METTL4 (methyltransferase 4, N6-adenosine)
- DYRK1B (dual specificity tyrosine phosphorylation regulated kinase 1B)
- TNFRSF9 (TNF receptor superfamily member 9)
- DIPK2B (divergent protein kinase domain 2B)
- CHD3 (chromodomain helicase DNA binding protein 3)
- ZNF329 (zinc finger protein 329)
- ASGR1 (asialoglycoprotein receptor 1)
- NRIP1 (nuclear receptor interacting protein 1)
- GZMB (granzyme B)
- MYO1F (myosin IF)
- ATP5PO (ATP synthase peripheral stalk subunit OSCP)
- SMARCC1 (SWI/SNF related BAF chromatin remodeling complex subunit C1)
- HHLA1 (HHLA1 neighbor of OC90)
- DNASE1L1 (deoxyribonuclease 1 like 1)
- RECK (reversion inducing cysteine rich protein with kazal motifs)
- SLC25A46 (solute carrier family 25 member 46)
- RPAP1 (RNA polymerase II associated protein 1)
- ASF1A (anti-silencing function 1A histone chaperone)
- TUBB6 (tubulin beta 6 class V)
